# riboflavin-1767

Organism: Homo sapiens
Source: Harmonizome dataset CMAP Signatures of Differentially Expressed Genes for Small Molecules
Set type: small molecule perturbation
Association: gene-small molecule associations by differential expression of gene following small molecule perturbation
Measurement: gene expression by microarray

Increased expression (99):
- S100A9 (S100 calcium binding protein A9)
- DYRK2 (dual specificity tyrosine phosphorylation regulated kinase 2)
- ZNF408 (zinc finger protein 408)
- PLCB2 (phospholipase C beta 2)
- S100A12 (S100 calcium binding protein A12)
- SF3A2 (splicing factor 3a subunit 2)
- RLIG1 (RNA 5'-phosphate and 3'-OH ligase 1)
- CENPN (centromere protein N)
- BAZ2A (bromodomain adjacent to zinc finger domain 2A)
- HMGB3P1 (high mobility group box 3 pseudogene 1)
- AKAP13 (A-kinase anchoring protein 13)
- RHOD (ras homolog family member D)
- RNASE1 (ribonuclease A family member 1, pancreatic)
- CDK5 (cyclin dependent kinase 5)
- VPS13D (vacuolar protein sorting 13 homolog D)
- FZD2 (frizzled class receptor 2)
- FDX1 (ferredoxin 1)
- SMG5 (SMG5 nonsense mediated mRNA decay factor)
- FCGRT (Fc gamma receptor and transporter)
- COPS7B (COP9 signalosome subunit 7B)
- SPG7 (SPG7 matrix AAA peptidase subunit, paraplegin)
- GPRIN2 (G protein regulated inducer of neurite outgrowth 2)
- CRIPT (CXXC repeat containing interactor of PDZ3 domain)
- ZNF79 (zinc finger protein 79)
- RGS12 (regulator of G protein signaling 12)
- POLD4 (DNA polymerase delta 4, accessory subunit)
- GATD3 (glutamine amidotransferase class 1 domain containing 3)
- IFITM3 (interferon induced transmembrane protein 3)
- CBX6 (chromobox 6)
- BIRC5 (baculoviral IAP repeat containing 5)
- ARMC7 (armadillo repeat containing 7)
- SNAPC4 (small nuclear RNA activating complex polypeptide 4)
- PISD (phosphatidylserine decarboxylase)
- RPUSD2 (RNA pseudouridine synthase domain containing 2)
- NR4A3 (nuclear receptor subfamily 4 group A member 3)
- ABCC6 (ATP binding cassette subfamily C member 6)
- MED16 (mediator complex subunit 16)
- TMSB4Y (thymosin beta 4 Y-linked)
- CCDC33 (coiled-coil domain containing 33)
- OTULINL (OTU deubiquitinase with linear linkage specificity like)
- ABTB2 (ankyrin repeat and BTB domain containing 2)
- POP1 (POP1 ribonuclease P/MRP subunit)
- LZTFL1 (leucine zipper transcription factor like 1)
- C2CD2L (C2CD2 like)
- BIN1 (bridging integrator 1)
- PIAS2 (protein inhibitor of activated STAT 2)
- JAG1 (jagged canonical Notch ligand 1)
- ZNF142 (zinc finger protein 142)
- BCL2 (BCL2 apoptosis regulator)
- TMPRSS6 (transmembrane serine protease 6)
- ANTKMT (adenine nucleotide translocase lysine methyltransferase)
- SDF2L1 (stromal cell derived factor 2 like 1)
- IL6 (interleukin 6)
- IGSF9B (immunoglobulin superfamily member 9B)
- MSH3 (mutS homolog 3)
- HNRNPUL1 (heterogeneous nuclear ribonucleoprotein U like 1)
- S100A8 (S100 calcium binding protein A8)
- HTR3A (5-hydroxytryptamine receptor 3A)
- EFNB3 (ephrin B3)
- ASPH (aspartate beta-hydroxylase)
- RBFOX2 (RNA binding fox-1 homolog 2)
- MMACHC (metabolism of cobalamin associated C)
- CLCN7 (Cl-/H+ antiporter 7)
- URB1 (URB1 ribosome biogenesis factor)
- EDC4 (enhancer of mRNA decapping 4)
- ARHGAP4 (Rho GTPase activating protein 4)
- TREX1 (three prime repair exonuclease 1)
- PEMT (phosphatidylethanolamine N-methyltransferase)
- SAC3D1 (SAC3 domain containing 1)
- KLHL21 (kelch like family member 21)
- PATZ1 (POZ/BTB and AT hook containing zinc finger 1)
- BMP2K (BMP2 inducible kinase)
- AUP1 (AUP1 lipid droplet regulating VLDL assembly factor)
- PIDD1 (p53-induced death domain protein 1)
- SRSF7 (serine and arginine rich splicing factor 7)
- PLA2G6 (phospholipase A2 group VI)
- PIGK (phosphatidylinositol glycan anchor biosynthesis class K)
- GALNT2 (polypeptide N-acetylgalactosaminyltransferase 2)
- TMEM161A (transmembrane protein 161A)
- OGDH (oxoglutarate dehydrogenase)
- MYL10 (myosin light chain 10)
- ST6GALNAC4 (ST6 N-acetylgalactosaminide alpha-2,6-sialyltransferase 4)
- BCL7A (BAF chromatin remodeling complex subunit BCL7A)
- CALM3 (calmodulin 3)
- ICAM3 (intercellular adhesion molecule 3)
- PCIF1 (phosphorylated CTD interacting factor 1)
- MAST2 (microtubule associated serine/threonine kinase 2)
- ZKSCAN5 (zinc finger with KRAB and SCAN domains 5)
- PDGFA (platelet derived growth factor subunit A)
- SLC4A2 (solute carrier family 4 member 2)
- MIIP (migration and invasion inhibitory protein)
- VAMP2 (vesicle associated membrane protein 2)
- PHLDA3 (pleckstrin homology like domain family A member 3)
- GTPBP6 (GTP binding protein 6)
- TBC1D2B (TBC1 domain family member 2B)
- ASMTL (acetylserotonin O-methyltransferase like)
- MYL6 (myosin light chain 6)
- CPT2 (carnitine palmitoyltransferase 2)
- WWP1 (WW domain containing E3 ubiquitin protein ligase 1)

Decreased expression (99):
- ABHD11 (abhydrolase domain containing 11)
- ADM (adrenomedullin)
- ANKS1A (ankyrin repeat and sterile alpha motif domain containing 1A)
- APOBR (apolipoprotein B receptor)
- ASAP1-IT1 (ASAP1 intronic transcript 1)
- ATG7 (autophagy related 7)
- ATP11B (ATPase phospholipid transporting 11B (putative))
- BCL10 (BCL10 immune signaling adaptor)
- BCOR (BCL6 corepressor)
- BDH1 (3-hydroxybutyrate dehydrogenase 1)
- BRPF1 (bromodomain and PHD finger containing 1)
- C8orf44 (chromosome 8 putative open reading frame 44)
- CAPN15 (calpain 15)
- CCNT1 (cyclin T1)
- CD69 (CD69 molecule)
- CDC34 (cell division cycle 34, ubiquitin conjugating enzyme)
- CDR2 (cerebellar degeneration related protein 2)
- CHORDC1 (cysteine and histidine rich domain containing 1)
- CHST11 (carbohydrate sulfotransferase 11)
- COMMD10 (COMM domain containing 10)
- CRYBB2P1 (crystallin beta B2 pseudogene 1)
- DCAF6 (DDB1 and CUL4 associated factor 6)
- DCLRE1A (DNA cross-link repair 1A)
- DERL2 (derlin 2)
- DNAJA4 (DnaJ heat shock protein family (Hsp40) member A4)
- DNAJC11 (DnaJ heat shock protein family (Hsp40) member C11)
- DPH2 (diphthamide biosynthesis 2)
- EEF1AKMT3 (EEF1A lysine methyltransferase 3)
- EMC2 (ER membrane protein complex subunit 2)
- FPGS (folylpolyglutamate synthase)
- FUBP3 (far upstream element binding protein 3)
- GAB2 (GRB2 associated binding protein 2)
- GMIP (GEM interacting protein)
- GNL3 (G protein nucleolar 3)
- GPR18 (G protein-coupled receptor 18)
- GTF2I (general transcription factor IIi)
- H2AC6 (H2A clustered histone 6)
- HACD3 (3-hydroxyacyl-CoA dehydratase 3)
- HINFP (histone H4 transcription factor)
- ILK (integrin linked kinase)
- IMPACT (impact RWD domain protein)
- INTS14 (integrator complex subunit 14)
- IP6K2 (inositol hexakisphosphate kinase 2)
- KCTD15 (potassium channel tetramerization domain containing 15)
- KCTD20 (potassium channel tetramerization domain containing 20)
- KCTD3 (potassium channel tetramerization domain containing 3)
- LBR (lamin B receptor)
- LXN (latexin)
- MAGT1 (magnesium transporter 1)
- MANBA (mannosidase beta)
- MAVS (mitochondrial antiviral signaling protein)
- MBD5 (methyl-CpG binding domain protein 5)
- MINDY1 (MINDY lysine 48 deubiquitinase 1)
- MLPH (melanophilin)
- MMP9 (matrix metallopeptidase 9)
- MNS1 (meiosis specific nuclear structural 1)
- MON1B (MON1 vesicular trafficking associated B)
- MORC3 (MORC family CW-type zinc finger 3)
- MPDU1 (mannose-P-dolichol utilization defect 1)
- NEAT1 (nuclear paraspeckle assembly transcript 1)
- NEK11 (NIMA related kinase 11)
- NIP7 (nucleolar pre-rRNA processing protein NIP7)
- OGFRL1 (opioid growth factor receptor like 1)
- OPHN1 (oligophrenin 1)
- ORC2 (origin recognition complex subunit 2)
- P2RX4 (purinergic receptor P2X 4)
- PARG (poly(ADP-ribose) glycohydrolase)
- PCDHGB5 (protocadherin gamma subfamily B, 5)
- PCNP (PEST proteolytic signal containing nuclear protein)
- PCNX4 (pecanex 4)
- PGPEP1 (pyroglutamyl-peptidase I)
- PIK3R5 (phosphoinositide-3-kinase regulatory subunit 5)
- PLCD1 (phospholipase C delta 1)
- PNRC1 (proline rich nuclear receptor coactivator 1)
- POLR1HASP (POLR1H antisense, pseudogene)
- PPRC1 (PPARG related coactivator 1)
- RASA2 (RAS p21 protein activator 2)
- RCL1 (RNA terminal phosphate cyclase like 1)
- SELP (selectin P)
- SERPINB10 (serpin family B member 10)
- SMU1 (SMU1 DNA replication regulator and spliceosomal factor)
- SPON2 (spondin 2)
- SRBD1 (S1 RNA binding domain 1)
- TMEM156 (transmembrane protein 156)
- TOMM22 (translocase of outer mitochondrial membrane 22)
- TP53BP1 (tumor protein p53 binding protein 1)
- TRAF6 (TNF receptor associated factor 6)
- TRIB1 (tribbles pseudokinase 1)
- TRIP10 (thyroid hormone receptor interactor 10)
- UCKL1 (uridine-cytidine kinase 1 like 1)
- VASP (vasodilator stimulated phosphoprotein)
- WDR76 (WD repeat domain 76)
- WRN (WRN RecQ like helicase)
- ZCCHC2 (zinc finger CCHC-type containing 2)
- ZEB2 (zinc finger E-box binding homeobox 2)
- ZMYM3 (zinc finger MYM-type containing 3)
- ZNF140 (zinc finger protein 140)
- ZNF175 (zinc finger protein 175)
- ZNF394 (zinc finger protein 394)
